Organism: Homo sapiens
Source: BioGRID ORCS
Library: Avana (CRISPRn, knockout, Cas9)
Format: Pool, negative selection
Genes scored: 17670
Analysis: CERES
Hit criterion: Score.2 (FDR) < 0.05
Study: Meyers RM (2017), PMID 29083409

Hits (2119):
RAN, RPL37, POLR2L, POLR2J, PSMB3, POP5, BUB3, AIRIM, RPL12, SNRPD1, DPAGT1, SS18L2, PSMA3, PSMD7, SNRNP200, UTP4, PPWD1, SMU1, PSMB6, SARS1, EEF2, UTP15, ATP6V1B2, PAFAH1B1, PSMA6,
EIF2S1, RPL23, ATP6V0C, PSMD14, CCT3, CHEK1, GINS2, ETF1, RPL4, YRDC, RPP21, WEE1, LSM2, TRMT112, POLR1C, CDK7, CHAF1B, KPNB1, DBR1, RRM1, RACK1, FAU, PSMA1, TUBB, SNRPB,
VPS25, H3C15, RPS13, RPL11, POLR3H, SNRPF, PSMB5, PCNA, MYC, SNRNP25, BUD31, POLR3A, ESPL1, CDC123, TXNL4A, NEDD1, KIF11, MASTL, CDC45, PRPF19, DDB1, NIP7, SF3A1, ELOB, FARSB,
RPP30, NCBP2, COPB1, XPO1, LTO1, NELFB, RUVBL1, LRR1, ATP6V1F, KIF18A, SRP14, RUVBL2, SNRPD2, CDK1, ANKLE2, TBC1D3C, AFG2B, POLR3K, RRM2, SRSF2, PHF5A, PSMA2, PKMYT1, RFC2, RNGTT,
PRPF8, MIS18A, TRRAP, DONSON, DYNLRB1, ATP2A2, RPP40, LSM8, CDC27, CRCP, TCP1, PLK1, ZMAT2, SDE2, MAK16, CDC5L, RPL18, YARS1, FBL, MMS22L, RPS11, RPS29, BUB1B, TOP2A, DNAJC17,
RPS20, RPS15A, RFC3, CCT4, SNAPC1, DTYMK, RPL27, TIMELESS, RPL9, HAUS1, PDRG1, NCAPG, MED30, DHX33, CDC16, DUT, POLR2A, SBDS, NUDT21, POLR2I, PELP1, TARS1, ZPR1, TSR1, SNAPC5,
LONP1, POLE2, WDR43, CDCA8, SPC24, LUC7L3, PRPF31, SNU13, INTS9, MARS2, COPB2, RPS9, DDX56, PFDN2, HSPE1, HNRNPK, ELP5, WDR18, POLD3, SOD1, RPL17, RPS6, WBP11, AARS1, RNPC3,
BIRC5, CDAN1, SF1, CPSF4, RSL24D1, ARL2, ATP1A1, YARS2, CDC7, MTBP, XRCC6, COPS6, DDX49, SNRPA1, DHX37, CDC23, SF3B3, OIP5, SMC2, CHMP2A, TIMM10, TUBGCP5, VHL, MVK, ADSL,
CLTC, ORC6, TAMM41, PRELID1, SAE1, SRSF7, CHMP6, PPP1R12A, POLE, GSPT1, THAP1, GRB2, PRPF38A, NACA, POLR2B, ATP6V1A, PDCD2, RPS17, MED11, POLR1A, SNRPE, PSMB4, KARS1, CLNS1A, LYRM4,
GARS1, ANAPC4, NXT1, TRAPPC1, PSMA5, RRP12, RPL10A, RPL24, PMPCB, RPA1, U2AF2, SYS1, CDC20, RAD9A, DDX55, HAUS5, DAD1, RPLP0, RBBP5, PRMT5, PAM16, ACTL6A, WDR82, ECT2, GUK1,
SUPT6H, ZNHIT2, RBM22, MARS1, ANAPC11, GTF2A2, SF3B1, ARMC7, USP5, PSMA4, NSF, POLR3B, GPN3, XAB2, RACGAP1, CTPS1, ALG2, NARS1, VCP, CENPK, TUT1, SF3B5, RPAIN, UBTF, OSGEP,
RPL8, CYCS, GEMIN5, ALDOA, WDR74, PSMA7, MCM5, RPLP2, TXN, SMG1, RBM14, POLR2E, NCAPD3, NOP58, ELL, CIAO1, CIAO2B, POLR1H, NUP133, RABGGTB, TRIAP1, TBCB, RPS19, YKT6, CIAO3,
RPL18A, NEDD8, HDAC3, EIF4A3, RPL7, PUF60, POLR2C, IARS2, NOP56, PPP4C, MYBBP1A, NUP205, PRC1, COPG1, SLC35B2, RPL14, SCAP, SEC13, PPP2R1A, IMP3, RCC1, CPSF1, TRNT1, RPS16, SAP18,
RPL19, HEATR1, RAE1, GPN2, PCBP2, SEC61A1, METTL16, EIF5, CNIH4, SNRPC, GINS1, DHDDS, DYNC1H1, AQR, EIF3B, SRSF3, ERH, CARS1, UBL5, DHX15, NUP85, SPOUT1, WDHD1, DDX19A, ATP6V0B,
INTS3, RABGGTA, WDR75, ATP6V1G1, INTS11, UBE2N, GPN1, MCM7, TRAPPC4, UBE2M, RBBP6, RPP14, PMPCA, RPAP1, CTCF, TXNRD1, MED8, ALG1, FOXD4, WDR7, METTL1, MTREX, SLC39A7, DNM2, EFTUD2,
RBM25, NFS1, NPLOC4, DTL, UTP20, RSL1D1, HNRNPC, USP36, WDR5, PHB1, HSPA9, VARS1, CCAR1, SSU72, EIF1AD, KRR1, POP7, GGPS1, XRN2, TAF6, AURKB, TUBGCP2, NOL10, PDCD11, COPS5,
CDIPT, CENPW, NEDD4L, PCBP1, KIF23, PAK1IP1, DHX8, RPS14, SRBD1, SAP30BP, EMC3, WDR77, TTC27, AK6, TAF1C, TRAPPC3, RPL3, NCBP1, PSMG4, PRIM1, DDX41, SLU7, TICRR, PABPC1, PFDN1,
COG3, RPL32, MRPL33, PELO, EIF3A, CCT2, NHLRC2, DCTN5, FGFR1, INCENP, LSM7, RPS28, DNAJC9, POLR3E, ALG11, CHERP, SNW1, EIF3E, ACO2, XYLT2, NUP93, ARIH1, PRPF38B, LETM1, ZBTB11,
SNRNP27, NOP9, H2BC11, UBR4, ELP1, GTF3A, PTPMT1, BRIX1, SF3B4, BUD23, CPSF3, SFPQ, ATL2, NOC3L, DMAP1, YJU2, ACTR1A, SF3B2, EXOSC2, CTNNBL1, SBNO1, CHD4, DPH3, RPA3, IARS1,
HMGCS1, MVD, SEPHS2, ZMAT5, NOP10, CSNK2B, CDT1, CENPN, RAD21, BRF2, RPL31, TOMM22, URB1, FEN1, MRPL21, EXT1, EPRS1, RPS8, ST20-MTHFS, CTU2, MRPL57, CHMP4B, HYOU1, WARS1, PRMT1,
ECD, EIF2B3, PSMC5, TUBG1, VMA22, DYNC1I2, FDXR, PSMD4, HINFP, MDN1, TBC1D3H, GTF3C6, PKM, DHPS, CFAP298, FNTB, ZNF830, CNOT3, RPL13, UROD, NMD3, NAPA, DDX10, MRPS23, PRPF6,
QARS1, ILF3, HNRNPM, ROMO1, NOL9, RPL7A, EIF3I, PSMD3, HSPA5, EARS2, ELP6, EXOSC4, KCMF1, GAPDH, BYSL, GPS1, TFRC, CWC22, RRN3, EXOSC8, MED6, EIF3CL, KCTD10, TELO2, UFD1,
SON, POLR2K, EIF2B4, RPL38, ARCN1, PSMD6, PPP1R8, NOP16, PPP2CA, SRP54, TTI2, HYPK, RFC5, NUS1, SMN2, CPSF2, MRTO4, CUL2, RUMY2, SNAPC2, AHCYL1, EIF6, UFM1, CDK9, SNAP23,
GINS4, BANF1, TRPM7, SSRP1, MTPAP, PSMC6, MFAP1, SF3A2, PABPN1, SUPT5H, MRPS21, RPL5, EIF2B2, MMS19, PYROXD1, ANAPC2, RPA2, ACTR6, PGD, RPN1, CIAPIN1, PSMG3, CSE1L, EIF3D, RPS24,
DCTN6, ATP5ME, GMPS, CLP1, PHB2, MNAT1, H2AZ1, RPL26, TOP3A, DNAJA3, POTEG, VIRMA, PSMD12, AHCY, TBCA, RPS27A, ELP3, MCM3, NUP88, H2AC20, HSPD1, MCM4, PCF11, PLA2G10, POLR2D,
KTI12, NUP98, FXN, TONSL, TRAPPC8, TPI1, SLC7A5, HSPE1-MOB4, PSMC3, MAD2L2, CUL1, PFDN6, CDC42, INTS7, COPA, TANGO6, ISCU, DDX24, NAE1, EP400, SNRPG, RPS3, RPLP1, NIFK, SNRNP70,
ZBTB35, DDX42, PDAP1, HIRA, PMVK, NVL, SLC7A1, MRPL10, PSMD2, NXF1, NBAS, BOP1, RPL27A, CHMP5, TMED2, SEC61G, PGS1, LSG1, NOC4L, NCAPG2, MCM2, PRPF40A, CHAF1A, NSMCE1, SNAPC3,
SACM1L, NOL6, SCFD1, EXOSC6, ANAPC15, NRDE2, TPR, AP2S1, CFAP20, TAF8, EIF3G, PWP2, FOSL1, IK, DDX54, PPP1R2, WDR55, SPC25, PSMB2, MIS18BP1, SNRPD3, MSTO1, RRS1, NUTF2, IMP4,
TPX2, TUBGCP4, UQCRC2, HARS2, CKAP5, FCF1, PMF1, INTS4, GRPEL1, HARS1, VPS41, CCT6A, MAD2L1, RIOK2, POLR3F, NRF1, MTOR, U2AF1, PRKRIP1, CENPA, E2F3, PSMD1, KDM2A, ZCRB1, CHORDC1,
TRAPPC11, TTI1, EMC7, COPS3, NLE1, TBCC, ILF2, TINF2, MRPS24, YEATS4, NAA15, NAT10, PPP6C, HJURP, NDC80, RANGAP1, METTL14, CYC1, ALG14, CDC6, PAXBP1, RABIF, GTF2B, LRPPRC, MRPL12,
INTS5, RPE, OTOP1, SMC4, SRSF1, RPS25, NUP160, UQCRFS1, GEMIN6, MAT2A, GRWD1, GTPBP4, NUF2, THOC3, NDUFAB1, TOMM40, RPL15, RPS3A, TBCD, ACSL3, UTP23, USPL1, AP2M1, PIK3C3, GNB1L,
PPAT, POLR3D, CTR9, WDR12, NCAPH2, SLC7A6OS, NOP2, RPL23A, COPZ1, PSMD13, PAICS, POLR1B, MRPS14, DHFR, RBM39, RFT1, VMA12, RPN2, LSM6, ESF1, MCM6, MRPS11, U2SURP, POLD1, FBXO5,
MRPL43, SHQ1, TARDBP, METTL3, SNRNP35, PPP1R15B, CCNA2, VPS28, THOC7, CAPZB, MRPL53, SOD2, CCNH, PPP1R7, TARS2, PSMD11, INTS1, NAA50, PPA1, DDX47, VPS51, EEF2KMT, SYMPK, BORA, PSMC2,
ADAT2, MED17, TNPO3, CHMP3, XPO5, SART1, RBM8A, SMARCB1, PSMB7, CDC73, MRPL32, WDR73, RBBP4, RTCB, DDX23, CMPK1, RNPS1, UBE2L3, UBA2, NELFA, TCOF1, SNAPC4, WDR3, RPS18, MED9,
EEF1G, EXOSC5, SF3A3, H2BC4, PTPA, RBM19, RPL35, POLR1F, CTDP1, PPIL4, HAUS3, ZC3H18, IPO7, SRRM2, SLC35B1, EBNA1BP2, H2AC12, URI1, GET3, CRNKL1, POLR1E, PTCD3, UPF2, PTPN11, GET4,
RGPD6, SKA3, EMC1, ATIC, XRN1, MRPL15, ELAC2, WWTR1, ATR, KRI1, UTP18, NPIPA1, TERF2, FAF2, FLII, POLD2, COA7, HAUS4, NOB1, PRPF4, RPS12, SUPV3L1, SDHB, SSB, BAP1,
PRORP, EIF3M, NHP2, ANAPC5, ISY1, RPAP2, YAE1, DNM1L, URM1, PTPN23, C19orf25, EFL1, MRPL27, MRPS34, KANSL3, COPS8, TOP1, MRPL16, VPS18, PLK4, RBM48, H2BC13, ZNF207, RPS23, COX7C,
RBM28, DSN1, EPN3, HNRNPH1, POLG, SMC3, TMED7, ENO1, MEPCE, AHCTF1, EIF2B1, COASY, NSMCE3, NRBP1, GINS3, TPT1, AARS2, MPHOSPH10, AURKA, NR2C2AP, FARS2, SMG6, EEF1A1, PPAN, ERCC2,
ANKRD49, SETD1A, ACTB, GTF2E1, POP1, DDX51, ATP5F1D, UBC, SMNDC1, ORC5, THG1L, SENP6, RARS2, CINP, LSM3, OR1J1, DCTN3, MIPEP, CHCHD1, POLR2F, PPP1CB, RPL36, MRPL38, RINT1, NOP14,
PWP1, DARS1, HUS1, ANLN, MRPL17, RPL17-C18orf32, PGM3, YJU2B, GET1, CMTR1, EXT2, SART3, GOLGA6A, CCNB1, SRSF11, SRFBP1, UBA3, RPS2, TSPYL5, PSMG1, CENATAC, GMPPB, SLC25A26, ATP5F1B, PCID2,
ABCE1, SNF8, UNC50, OGDH, UXS1, DNAJC11, GTF2H1, MRPL49, CEBPZ, DOLK, CEP131, PES1, ZNG1B, SRP72, NOTCH2NLA, CCDC86, FAM86B1, CSTF1, CDC37, RPIA, NPIPA5, NUBP2, CHCHD4, SYF2, ATP6V1E1,
GJA3, PI4KA, MIS12, TAF5, BCS1L, HAUS6, TYMS, TMEM258, NUDT4, SEM1, POLR2H, THOC5, NOL11, SUPT16H, SRCAP, GFPT1, ACTR8, POLR2G, TUBGCP6, ATP6V1H, PPP1CA, KAT8, DNAAF10, MED26, KDSR,
MRPS6, HNRNPL, RPL37A, EXOSC7, TUBA1C, DICER1, BRF1, FDPS, PNPT1, PHF12, MEN1, CAD, VMP1, PFN1, EIF4G2, JAZF1, PPP1R10, LSM5, PPARGC1B, UQCRC1, MRPL39, POLA2, SPDL1, HMGCR, TRAPPC5,
WDR1, IPO9, NUP214, ACTR2, NBPF3, POLG2, SLC2A1, SNRNP40, TTC4, MRPS18B, TFIP11, RAB10, EIF3H, NDOR1, IPO11, DCTN2, MOCS3, DHRS7B, MED18, RBM17, ACTR10, RPL34, VPS33A, VPS13D, LARS1,
DDOST, COPS2, MRPL4, STRN, GTF2F2, PHAX, SDHC, MRPL55, MED4, TBL3, TRMT5, USP8, HSD17B12, TIPIN, RPL6, SLC25A3, EXOSC10, ELP2, SMC5, RAD51, RIC1, H2AC13, SRRM1, RRP1, SNIP1,
729574, RMI1, TKT, GFER, DDX6, MRPL41, NUP43, XRCC5, TSG101, RBMXL1, RMP64, UBE2D3, RPL28, NPIPB6, TOPBP1, MRPL34, ARHGAP29, FAM25G, H2BC14, ATP5F1E, CDC40, SRRT, GGTLC2, TAF7, CWC27,
INTS14, FMC1-LUC7L2, CENPT, CENPC, OR2T3, GTF3C1, H2BC6, TXNL4B, DENR, MRPL23, PREB, COG7, SIN3A, PSMG2, GART, NAA25, CRLS1, MRPL20, AFG2A, MED22, AAMP, TMX2, MRPL18, TP53RK, NDE1,
INTS8, TPP2, UTP3, IMPDH2, SEH1L, ZNF559, SARS2, PAF1, UPF1, DDX59, PTAR1, HLA-C, H2AX, GEMIN4, TRA2B, CDCA5, CSTF3, DDX11, TWNK, CCT8, MRPL46, NCAPD2, MRGBP, ZSCAN20, UBE2I,
KAT5, DHODH, GTF2H2C, UQCRB, OST4, RNF40, EWSR1, ATP5MF, PRPF3, MCM3AP, SLC3A2, TUBB8, FTSJ3, NSL1, WNK1, ZNF574, ACIN1, FARSA, MRPS12, AGAP6, GPI, COG4, WDR24, BRD4, LCMT1,
CCNK, TIMM13, INTS10, NDUFS5, COX4I1, SASS6, SF3B6, COX6C, DIS3, NGDN, DYNLL1, ST20, MRPS35, RNASEH2C, TIMM9, SKIC8, RPS27, UBA5, H3C13, ISCA2, MRPS22, MLST8, PSTK, HGS, CACTIN,
COA6, ARID2, ZW10, POLR3C, RAD54L2, RBAK-RBAKDN, COG1, URB2, GBF1, TSFM, MRPL13, AASDHPPT, SUGP1, RAD51C, PPP1R11, MRPS7, SRPRA, SNUPN, GNPNAT1, PGAM1, EXOSC3, MRPL35, TIMM44, B4GALT7, ORC1,
DR1, SURF6, RIOK1, TADA2A, RPF2, RNMT, SDHD, IPPK, DBF4, SSBP1, DDX20, EIF5A, MAGOH, PSMC1, COX11, VRK1, SMG5, KDM8, PPRC1, AQP7, CWF19L2, UMPS, KANSL2, ZFP90, PSME1,
CFD, CCDC59, LSM4, NDUFB10, HSCB, TMA16, QRSL1, EIF3F, LARS2, COPS4, KANSL1, RAB6A, JUN, GTF2A1, MRPS26, NFYB, PSMB1, CPSF6, BANP, ARFRP1, MRPS16, NUP62, PDE4DIP, ESS2, NUP155,
MBTPS1, H2AC6, MRPL14, HAPLN2, NUP107, SPTSSA, C1QBP, DHX9, EMC6, PPIE, GTF2E2, CORO7-PAM16, TAF2, RRP15, GTF3C5, EMC4, RNF20, RCL1, PDCD7, KRABD5, RTF2, SKP2, UQCRH, GTF3C2, HNRNPU,
BDP1, GLRX5, TTC1, TOMM20, BMS1, SFSWAP, H2AC4, WDR25, ASB4, PET117, TSLIG3B, ZBTB17, TFB2M, NUDCD3, MCMBP, NOL12, PSMD8, UBA52, KLC2, GALE, FGF10, STX18, ZNF217, COPE, ABCF1,
KIN, UQCR10, XRCC3, INTS2, PPA2, STIL, UBAP1, NFYC, PLRG1, FIP1L1, PPIL2, MRPS25, TRAPPC13, CCT5, CHTF8, COG2, MRPS5, YBX1, SPRTN, ATP6V1D, GNL2, ANKRD20A2P, EP300, COX5A, GOSR2,
POLE3, TTF2, RNF8, RPL7L1, HAMP, SERBP1, PCYT1A, SGO1, SRP68, SRP19, COG5, GTF2H2, LTV1, TTK, STX5, WDR4, NDUFB4, NOP53, DCLRE1B, MRPL28, NAA35, TFAM, ZC3H8, RPS5, ACTG1,
DDX1, RELA, RPTOR, WDR70, RRP7A, FCHO2, GTF2H4, MRPS31, TMED8, YPEL5, TSEN54, KIF20A, HAUS8, ZNF382, CHUK, GFM1, NMT1, TGS1, ABHD11, DNLZ, NAA20, VARS2, NDUFA8, COG6, EAF1,
CSNK1A1, NUDC, NPAT, PRDM10, UBQLN4, CFL1, TAF1D, EXOC8, NUP42, ATP6V1C1, DOHH, PRRC2A, RCC1L, SKP1, MTHFD1, PTDSS1, DNAJC8, SEC61B, OR2M3, RARS1, E4F1, DCPS, COX10, GCN1, NDUFAF1,
AFG3L2, AKIRIN2, CNOT9, GMNN, ZNF492, PC, DLG1, TFDP1, RAD17, CCDC174, MRPS18A, HMGN2, CFDP1, SLC4A7, LRRC37A3, ADSS2, BOLA2, SRP9, DEK, MRPS9, TEN1, RBBP8, VPS54, CS, OR6F1,
MED7, ARGLU1, PFAS, NBPF11, NDST2, PRKRA, TMEM170B, MRPL40, UFL1, OXSM, SPCS2, SRF, SMG7, NFRKB, RPS19BP1, GAK, MRPS28, ZNF687, DSCC1, TRNAU1AP, PPIA, SLX9, MRPL45, CBLL1, PDCL,
NSA2, GTF3C3, RTF1, C9orf78, ATP2C1, TEX10, GLE1, UTP6, H2BC18, PPIAL4G, GEMIN7, H2AC14, NDUFAF3, NUMA1, NUP50, NDUFS1, MRPL48, OR4F4, CDK11A, NDUFB6, MST1, MRE11, SMARCA5, SMARCE1, MYH9,
LSM11, ATRIP, METTL17, DDX28, THAP12, DRAP1, DPY19L2, H2AC18, MTG2, TUBA1B, BPTF, POU5F1B, MRPS10, COX17, TRMT6, KRTAP5-7, DCTN4, NBEAL1, NSUN4, METAP2, MRPL2, RPS15, SLC25A10, IFT70A, RFK,
RPUSD4, DIMT1, NOPCHAP1, NUCB1, SPCS3, MKNK1, TUBGCP3, PITRM1, PIK3R4, CENPH, RPSA, FPGS, TBL1XR1, NDUFA6, MAP3K7, SRPRB, PLEKHN1, DDN, ARRB1, DDX27, DENND4B, NOLC1, PAPOLA, MED20, B3GAT3,
LIN9, NBPF15, ZNF317, RPS7, PSD4, ITGB7, PRPF39, TAF10, H2BC15, SLC39A9, PSMC4, GNL3, EEFSEC, OR7D4, ZNF442, RFC4, YEATS2, ICMT, MED31, PTBP1, ANP32E, CUL3, PFDN5, SEPSECS, HOXD13,
TEAD4, MED28, THAP11, BRCA2, NUBP1, IFITM3, CD2BP2, VPS52, NOM1, UNC45A, TM9SF2, LSP1, LSM12, SDC1, ACLY, FASTKD5, CHMP7, H2BC21, RAB18, ZZZ3, ALG8, RBM42, KRTCAP2, SRSF10, JMJD6,
LENG8, GTF2H3, NDUFB9, UQCRQ, DNAJC13, RPS10, GOLGA6L10, NUP54, TPRKB, ERAL1, RPF1, NDUFB8, ZCCHC9, ALYREF, ZNHIT1, RNH1, PTCD1, OSTC, NPB, ABCG1, DDX18, DARS2, PPM1E, RNF4, USP37,
PUS7, NKAPD1, TAF1B, NAPG, CTDNEP1, DHX16, PRUNE1, THOC6, FECH, LAMTOR2, CCDC107, RAD51D, GLCE, WDR83, SDHA, PPIH, UBR5, PFDN4, MFN2, CEP43, OR1D2, POLE4, USE1, TIMM17A, EEF1B2,
RNASEH2A, NDUFA2, COQ4, RPAP3, ATP5F1A, H2AC8, TBCE, RBX1, UGDH, TRMT61A, ZNG1E, OR1E2, ZRANB2, EMC2, NCDN, LMNA, OR5K2, WAC, INO80, BARD1, EXOC4, WDR46, BET1, SMUG1, CENPE,
ODR4, FAM32A, UTP11, H3-3A, ATPAF2, ZNF14, TSEN2, GATC, RPL36AL, VPS37A, MRPL36, ETFB, PDCD6, DLST, LINC03124, ZNF676, NDUFS2, RPL41, RANBP1, TMEM82, TLN1, CDH2, SETD5, CCDC51, TSEN34,
NDUFAF8, NOS1AP, GTF3C4, ASH2L, CENPP, ARID1B, SUGT1, BRD2, B3GALT6, PPIL1, CCDC144A, LCE1C, MCL1, CTU1, UBE4B, NRDC, ANKRD52, MZT1, POLR1G, MBOAT1, AAR2, TAF1A, SDAD1, EIF4G1, KIFC2,
PDCD5, COX5B, TMED10, ICE2, RBM5, IPO13, ARPC4, GLRX3, KRTAP4-2, ELP4, IPO5, RSAD1, ZC3H10, GOLGA8K, NDUFC2, MRPL19, BUB1, PPP2R2A, TICAM2, INTS15, SDHAF2, COG8, TIMM29, NDST1, SEC16A,
MRPS27, KMT2D, ALG1L1P, PLCG1, NDUFA11, ZNF236, MRPL3, SCO2, NELFE, HSF1, EIF2B5, EDC4, BCAR1, TRIM37, MRPL47, SPDYE1, HNRNPF, COX15, ORC3, SLC25A19, COX6A1, STT3B, TBC1D3B, USP10, CDK2,
MED21, H2BC10, CACNB3, ADRM1, APC, H4C15, CARS2, EIF4B, TERF1, GPATCH1, NGRN, IRF2BP2, PDPK1, RGP1, YY1, DERL2, ATP5MG, RAD52, BCLAF1, MIOS, MAST3, NUP153, TRAPPC2L, UBXN4, EIF4E,
RBM34, TNPO1, MYO1H, STN1, MOG, COQ2, ZFC3H1, DPH6, CXXC1, KNTC1, MTRFR, MRPL50, PISD, ARGFX, ZNF763, C1orf74, INO80B, BRCA1, ZWINT, GALP, TM9SF3, TUBA1A, RNF5, KLHL11, TIPRL,
MRM2, TRIT1, SETDB1, PRKAR1A, LAMTOR3, YTHDF2, ATP5F1C, TRAIP, SLC10A7, PHF13, MYADM, TIMCC, GANAB, KDM1B, SMC6, ISG20L2, NOL8, WTAP, NPIPB5, YTHDC1, METTL23, KNL1, RPP38, RTRAF, EPOP,
FNTA, MCRS1, CHTF18, MBNL1, PAQR6, UBE2C, RTTN, RAB7A, NDUFAF7, INTS13, ANAPC13, REV3L, SUDS3, EXOC5, CENPS, TCERG1, CPOX, CAMLG, TRMT10C, DNAJC19, PPME1, SLC39A5, OR10Z1, ZFP69B, ZNF692,
PDE12, CRKL, MRPS2, FNBP4, INS, EIF1, OR2A1, TIMM22, PARN, AMD1, CDK12, SEC63, CPNE7, CCDC137, SYT1, NCAPH, ANAPC1, HERC2, NUP35, WDR26, PALB2, HEMK2, MRPL54, ATP5PB, NARS2,
ARHGAP11B, COQ7, RSRC2, HOXC10, TADA3, OLFML3, MED29, PNN, POP4, CCDC43, NDUFS8, VEZT, SAMM50, NSMCE2, ZNF407, PDK2, SARNP, GOLGA6L1, USP7, NDUFB7, SNRNP48, CHRNG, SLC35C1, SLX1A, NDC1,
COX6B1, OR2T4, CRIPTO, EXOC7, MRPL9, PUM1, POLRMT, UAP1, PTTG1, KIAA2013, DHFR2, GOLGA6L6, KBTBD4, UTP25, VPS29, RPUSD3, BRK1, TNNT2, SYNPO2L, ZC3H11A, ATF4, EXOSC9, USP19, BACC1, ZFP1,
KIF22, CAP1, DDX46, CCT7, CDC42SE1, TFAP4, UQCC2, DRD5, NELFCD, MRPL44, PTK2, SPDYE2, SOX9, PBRM1, RAB1B, TACC3, TRIP12, DDX5, KRT10, PITPNM1, ORC4, COIL, ZNG1C, UBE2H, ECT2L,
INHBE, EDAR, SCYL1, ZNF254, GOLGA6D, SP2, DHX29, TEDC1, CBX1, COX19, SGF29, H4C12, CA5A, SCNM1, HTT, ZNF506, NDUFS3, DHX30, NCKAP1, STRAP, HAX1, LINC02875, RNF14, CD1D, TRIM28,
PRELID3B, LIN54, TXNDC17, ZNF696, CHGA, OPA1, POT1, PPY, RHOQ, TWF1, LIG1, MRPS30, BLM, DAP3, CIT, CCDC12, TRUB2, UGP2, USH1G, CDS2, BEND3, RBSN, OR2A4, KMT2A, PIGH,
ATP5PO, AGAP5, C17orf58, GSTT2B, PTMA, RANBP9, GOLGA8R, RAC3, COX16, SPATA31A6, MINDY1, OR2T29, DCTN1, COQ5, CLASRP, EFR3A, CCNL2, CHTOP, INTS6, TEFM, MANF, POLQ, TEAD1, RNF25, VPS35,
C1QTNF4, SSBP3, IFITM2, HECTD1, STRIP1, SLC7A8, LIN52, TXN2, EXOC1, PLEKHG3, NUCLEOLIN, METAP1, AURKAIP1, RPL29, CARM1, ZEB2, ACTR1B, MT2A, ATP6V0D1

Screen: Cell-essential genes in JMSU-1
To identify gene hits at an FDR < 0.05, ORCS estimated FDRs for the CERES Avana dataset using customized gold-standard positive and negative sets of genes. The custom positive set included genes essential in at least 90% of cell lines in both the CERES Avana dataset (PMID:29083409) and the 10 lines included in Bertomeu et al. (PMID:29038160). The custom negative set included genes essential in zero cell lines from one of the two datasets and in <=10% of the other dataset.
Cells: JMSU-1 (Bladder Carcinoma)
Setup: Timecourse, 21 Days
Phenotype: cell proliferation
